# AA-77-RI81_0.01uM

Organism: Homo sapiens
Source: Harmonizome dataset NIBR DRUG-seq U2OS MoA Box Gene Expression Profiles
Set type: drug perturbation
Association: gene-drug perturbation associations by differential expression of gene following drug perturbation
Measurement: gene expression by RNA-seq

Dose=0.01uM, Haloperidol, Dopamine D2 receptor inverse agonist;ADRA1B antagonist;Dopamine D3 receptor inverse agonist targeting ADRA1B (Novartis, 3559)

Increased expression (11):
- PPDPF (pancreatic progenitor cell differentiation and proliferation factor)
- BUD31 (BUD31 spliceosome associated protein)
- THOC6 (THO complex subunit 6)
- TNNT1 (troponin T1, slow skeletal type)
- COPZ1 (coat protein complex I subunit zeta 1)
- SF3B6 (splicing factor 3b subunit 6)
- APRT (adenine phosphoribosyltransferase)
- DNAI1 (dynein axonemal intermediate chain 1)
- ANLN (anillin, actin binding protein)
- PGP (phosphoglycolate phosphatase)
- CBX1 (chromobox 1)

Decreased expression (1):
APTX

Link: https://pubchem.ncbi.nlm.nih.gov/compound/3559
